# GSE196117 1 V 7 CLARITHROMYCIN HUMAN

Organism: Homo sapiens
Source: Enrichr library RummaGEO DrugPerturbations 2025
Set type: genes differentially expressed after treatment with a drug or compound
Resource: https://rummageo.com/

Up-regulated or higher (820):
ABCA13, ABCB10, ABCC4, ACADVL, ACKR1, ACSL6, ADAM15, ADAM17, ADAM9, ADAMTS3, ADD2, ADIPOR1, AFF1, AFF2, AGFG1, AGPAT2, AHSP, AIM2, AKR1E2, AKT1S1, ALAD, ALCAM, ALDH1A3, ALDH2, ALDH3B1,
ALOX5, AMFR, ANK1, ANKRD9, ANLN, ANXA1, ANXA3, AP3S1, APH1B, APLF, APMAP, ARFGEF1, ARHGAP11A, ARHGAP23, ARHGAP24, ARHGEF12, ARHGEF17, ARHGEF37, ARL4A, ARSD, ASPH, ASPM, ATAD2, ATAD5, ATP11B,
ATP1B2, ATP2C2, ATP5F1C, ATP5MJ, ATP5PF, ATP6V1D, ATP8B4, ATP9A, AURKA, AZU1, B4GALT3, BAG1, BARD1, BBOF1, BCAT1, BCL2A1, BCL2L1, BCL2L15, BCL6, BEX2, BIRC5, BLOC1S1, BLVRB, BMX, BNIP3L,
BPGM, BPI, BRCA1, BRCA2, BRD4, BRIP1, BTBD10, BUB1, BUB1B, BUD31, C1orf116, C1orf226, C1QA, C1QB, C1QC, C21orf58, C3AR1, C3orf80, C9orf40, C9orf78, CA1, CA2, CA4, CAB39, CARD6,
CARM1, CASC3, CASTOR2, CCNA2, CCNB1, CCNB2, CCNE2, CCNI, CD24, CDA, CDADC1, CDC25A, CDC25C, CDC34, CDC42BPA, CDC42EP3, CDC6, CDC7, CDCA2, CDCA5, CDCA7L, CDCA8, CDK1, CDK14, CDKN2C,
CDKN3, CDYL, CEACAM1, CEACAM6, CEACAM8, CEBPA, CEBPE, CENPA, CENPE, CENPF, CENPI, CENPU, CEP192, CHAMP1, CHD7, CHEK1, CHIT1, CHPT1, CILP2, CIP2A, CITED2, CITED4, CKAP2L, CKAP4, CKS1B,
CKS2, CLDN18, CLEC4D, CLEC5A, CLIC2, CLIC4, CLSPN, CLTB, CLTCL1, CNIH4, CNPPD1, CNTLN, COL17A1, COMMD3, COPA, COPS3, CORO1C, CORO2A, COX6A1, COX7B, COXFA4, CPNE3, CR1L, CRACR2B, CREG1,
CRISP2, CRISP3, CSDE1, CSGALNACT2, CSTA, CTNNAL1, CTSG, CYBB, CYBRD1, CYP19A1, CYP7A1, CYSTM1, CYYR1, DACH1, DBI, DCAF10, DCAF12, DCAF6, DCLRE1B, DDB1, DEFA1, DEFA1B, DEFA4, DENND2C, DEPDC1,
DEPDC1B, DHDDS, DHFR, DIAPH2, DIAPH3, DLC1, DLGAP5, DMAC2L, DMAP1, DMTN, DNA2, DNAJA4, DNAJB4, DNAJC13, DPYD, DRAM1, DSC3, DTL, DUSP13A, DUT, DYNC2I2, DYNLT5, DYRK3, DZIP1L, E2F1,
E2F7, E2F8, ECT2, EHD3, EIF2AK1, ELANE, ELL2, EMB, ENY2, EPB41, EPB42, ERG, ERLIN1, ERMAP, ESCO2, ESPL1, ETS2, EXO1, EXT1, EZH2, FAH, FAM117A, FAM151B, FAM20B, FAM47E-STBD1,
FANCB, FANCI, FAT1, FBN2, FBXO30, FBXO7, FBXO9, FBXW2, FECH, FES, FGD4, FHDC1, FIGN, FIS1, FKBP8, FLCN, FLOT1, FOXM1, FOXO3, FOXO4, FSTL3, FURIN, FUT4, FZD5, FZD9,
GABARAPL1, GABARAPL2, GADD45A, GAPDH, GAS7, GATA1, GBE1, GBGT1, GCLC, GCLM, GCNA, GCNT1, GFI1, GFOD2, GFRA3, GGH, GGT5, GLRX5, GMFG, GMPR, GNA12, GNAQ, GPD2, GPR141, GPR160,
GPR84, GPSM2, GRB10, GRINA, GSPT1, GSR, GTF2B, GUK1, GYG1, GYPB, GYPE, H1-2, H1-5, H2AC11, H2AC12, H2AC14, H2AC21, H2AC25, H2AC4, H2AC7, H2BC11, H2BC12, H2BC13, H2BC15, H2BC17,
H2BC4, H2BC5, H2BC9, H3C13, H3C7, H4C15, HAGH, HBD, HBQ1, HDGF, HEBP1, HECTD4, HEPACAM2, HES6, HEXIM1, HHEX, HIGD1A, HIPK1, HJURP, HMBS, HMGB2, HMGB3, HMGN2, HMMR, HOOK3,
HPS1, HRH2, HROB, HS3ST5, HSD17B12, HTRA3, ICA1, IDI1, IER3, IFIT1B, IGF2BP2, IL18R1, IL18RAP, IL40, INHBA, INSIG2, IQGAP1, IQGAP2, IQGAP3, IRAK3, ISCA1, ISCU, ITGA9, ITGAM, ITPRID2,
JAG1, JDP2, KBTBD7, KCNE1, KCNH2, KCNH3, KCNK1, KDM7A, KIAA1191, KIF11, KIF14, KIF15, KIF18A, KIF1B, KIF20A, KIF20B, KIF23, KIF26A, KIF2C, KIF4A, KIFC1, KL, KLC3, KLF3, KLF5,
KLHDC8A, KLHL2, KMT5A, KNL1, KNTC1, LAMTOR5, LARP1, LCN2, LDHA, LMNB1, LNPK, LOC102724560, LONP1, LOXL3, LRMDA, LRP5, LRPAP1, LRRC8A, LRRFIP2, LRRN1, LSM1, LTBP1, LTF, LVRN, MAFG,
MAN2A2, MAOA, MAP1LC3B, MAP1LC3B2, MAP2K6, MAP3K8, MAP4K5, MAPK14, MAPKAPK2, MARCHF2, MARCHF6, MARCHF8, MARK3, MASTL, MBOAT2, MCEMP1, MCM10, MCM7, MCTP1, MCU, MEF2A, MELK, MERTK, MFSD2B, MGST1,
MICAL2, MINDY4, MKI67, MKRN1, MMP27, MMP8, MMP9, MMRN1, MND1, MOB1B, MPO, MS4A3, MS4A4A, MS4A6A, MSRB3, MTPN, MXI1, MYB, MYBL2, MYL4, MYL6, MYL6B, NAA38, NAP1L4, NATD1,
NBPF14, NCAPG, NCAPG2, NCAPH, NCEH1, NCOA4, NDUFA1, NDUFB3, NEDD4L, NEIL3, NFIB, NFIL3, NFIX, NIPSNAP3A, NLRC4, NME4, NOSTRIN, NQO2, NR4A2, NRN1, NSD2, NUCB2, NUDT4, NUDT4B, NUF2,
NUSAP1, NXF3, OCRL, OLR1, OPTN, ORM1, ORM2, OSBPL1A, OSCAR, OXSR1, PADI4, PAG1, PAGE2B, PAPSS1, PARPBP, PBX1, PCMT1, PCOLCE2, PDE4D, PDE6H, PDZD8, PDZK1IP1, PECR, PFDN5, PFKFB2,
PGLYRP1, PHF7, PHGDH, PHLPP1, PINK1, PIP4K2A, PIP5K1B, PIWIL4, PKD1L3, PKHD1L1, PLBD1, PLCH1, PLCL2, PLEK2, PLK1, PLK4, PLP2, PLSCR2, PNPLA2, POC1B, POLK, POLL, POLR1D, POLR2K, PPM1A,
PPME1, PPP1CB, PPP2R5B, PPP4R2, PPY, PRC1, PRDX2, PRDX5, PRKCSH, PRPF38B, PRRT4, PRSS12, PRUNE2, PSAT1, PSG11, PSG3, PSME4, PTMS, PTPRF, PTTG1, PTX3, R3HDM4, RAB13, RAB27A, RAB2B,
RAB31, RAB6B, RACGAP1, RAD23A, RAD51AP1, RAD54B, RALGAPA2, RANBP10, RANBP9, RAP2A, RBBP8, RBM38, RBM44, RBPMS2, RBX1, RCAN1, REPS1, RETN, RFLNB, RGL4, RGS18, RHAG, RHBDD1, RHCE, RILPL2,
RIOK3, RLIG1, RMND5A, RNASE1, RNASE2, RNASE3, RNF10, RNF11, RNF14, RNF187, RNF217, ROGDI, RPIA, RRM2, RSRC1, RUNDC3A, S100A12, S100A6, S100A8, S100A9, S100P, SACK1D, SAMSN1, SCCPDH, SCD,
SCML2, SCN5A, SEC14L4, SEC62, SERF2, SERPINB1, SERTAD2, SESN3, SF3B6, SGMS2, SGO2, SH3GL1, SHCBP1, SHROOM2, SIAH2, SKA1, SKA3, SLC14A1, SLC16A14, SLC1A3, SLC22A15, SLC25A15, SLC25A21, SLC25A37, SLC25A39,
SLC25A40, SLC26A6, SLC27A2, SLC28A3, SLC2A1, SLC2A4, SLC2A5, SLC36A4, SLC40A1, SLC43A1, SLC44A1, SLC48A1, SLC66A2, SLC6A19, SLC7A1, SLC9D1, SLCO4C1, SLF1, SLPI, SMC4, SMIM5, SMOX, SNX15, SNX4, SOD1,
SORBS1, SORT1, SOS1, SPAG5, SPATA46, SPECC1, SPRY3, SPTA1, SPTB, SPTLC2, SRGN, SRPK1, SRRD, SSX2IP, ST6GALNAC3, ST6GALNAC4, STAC, STAU1, STBD1, STIMATE-MUSTN1, STMP1, STOM, STOX2, STXBP5L, SVIP,
SYCP2, SYCP3, TAB3, TAF7, TAL1, TARM1, TAX1BP1, TBC1D22B, TBC1D8, TBCEL, TBL1XR1, TCF19, TCN1, TENT5C, TESC, TEX2, TEX30, TFDP1, TFDP2, TFF3, TFRC, TGM2, THBS1, THOC7, TICRR,
TINAGL1, TK1, TLN2, TMA7, TMC3, TMCC2, TMED8, TMEM14C, TMEM158, TMEM169, TMEM183A, TMEM216, TMEM217, TMEM63B, TMTC1, TNFRSF6B, TNIP1, TNS1, TOP1, TOP2A, TPGS2, TPX2, TRIM58, TRIP12, TRIP13,
TRIQK, TROAP, TSPAN2, TSPAN7, TSPO, TSPO2, TTK, TUBB4B, TUBG1, TWSG1, TXN2, TYMS, UBAC1, UBALD1, UBALD2, UBAP1, UBE2C, UBE2E3, UBE2J1, UBE2S, UBE2T, UBXN6, UGCG, UIMC1, UPP1,
UQCRH, UROD, USP15, VAMP7, VCF1, VEGFA, VNN1, VPS29, VPS54, VRK1, VSIG10, WASF2, WDHD1, WDR26, WDR45, WDR47, WEE1, WIPI1, WNK1, WSB2, XK, XPO7, XRCC4, YBX3, YIPF2,
YOD1, YPEL4, YPEL5, YWHAH, YY1AP1, ZDHHC19, ZDHHC2, ZDHHC20, ZDHHC3, ZFP92, ZFYVE1, ZGRF1, ZMAT2, ZNF280D, ZNF367, ZNF410, ZNF443, ZNRF1, ZRANB1, ZWINT

Down-regulated or lower (197):
ABCD2, PTPRM, SLC6A20, PCED1B, ADA, DYRK2, IL2RB, UBASH3A, BTN3A2, TMEM229B, PRLR, NKPD1, KLHDC7B, MRGPRX3, AXIN2, SARDH, PHC1, LEF1, PKNOX2, PLEKHO1, GCNT4, KLRK1, GZMK, ZNF541, RTN1,
TRAF1, SLC12A7, AGFG2, DNPEP, TRIB2, CHMP7, SEPTIN1, LRATD2, DHRS3, KLRG1, PLCG1, HAPLN3, GATA3, ZFP36L2, CD3D, DBH, WDR64, CD40LG, TGFBI, CYB561, GIMAP6, DGKA, ITK, EVL, AGAP4,
CDHR3, RASGRF2, NOSIP, ZNF703, ATP8B2, COL26A1, TPM2, NCOR2, FAM171A1, PLCH2, LRRC37A3, CXCR3, TPRG1, GOLGA7B, ABLIM1, LDLRAP1, GIMAP1, GIMAP5, PORCN, NELL2, CPAMD8, IL10RA, TBC1D10A, KLHL3, EEIG1,
SYT15B, ALDH1A1, PDGFB, SEZ6L, CD2, GAL3ST4, FAT4, TEF, TIFAB, LIMCH1, TRABD2A, ST8SIA1, TBC1D4, TMC6, SLC4A3, CD27, DTHD1, BCL11B, APOL3, BCL9L, RAPH1, SBK1, SHFL, ZBED2, TMEM120B,
CD6, CD3E, TESPA1, MTMR11, IFFO2, SDR42E1, MAGED4B, TARP, NR1D1, PRRG2, SCML4, GRK5, MPEG1, PRSS2, ZMAT4, RASSF4, BICDL1, TMEM204, EOMES, SIRPG, RASA3, DEGS2, MYCL, CNTNAP2, TPCN1,
SLC46A2, CD160, ASPG, NMT2, SH3PXD2A, SPNS1, C13orf46, ADGRL1, B3GNT4, CLIC5, GPR68, ZNF831, CD5, BTN3A3, ITPKB, CD4, DOK2, NEURL1, PNMA3, SEMA4C, PER3, MAF, GRIA4, GPR174, IL21R,
EPHX2, PPIAL4H, FYN, PLEKHA1, PVRIG, LEPROTL1, SLC7A6, GNAO1, CCR7, THEMIS, MYO16, TGM3, RPS28, ARHGEF10L, ZNF385A, MAML2, SLFN5, MX1, HLA-DRB3, PRKCH, PID1, GNLY, CSF1R, XCL1, CACNA2D3,
CEP164, FMNL3, TTYH2, TMEM86A, FXYD6-FXYD2, LDB2, CD28, ZAP70, SGF29, LCK, PITPNC1, INPP4B, ADAM23, PRSS58, CFAP298-TCP10L, SKAP1, AMIGO1, TCF7, GIMAP4, PLCXD2, CNOT6, HVCN1

Study: GSE196117
